# CPC006 VCAP 24H-nsc 95397-10.0

Organism: Homo sapiens
Source: Enrichr library LINCS L1000 Chem Pert
Set type: genes differentially expressed after treatment with a drug or compound
Resource: https://clue.io/

Up-regulated or higher (78):
- AASS (aminoadipate-semialdehyde synthase)
- ABAT (4-aminobutyrate aminotransferase)
- ABCA1 (ATP binding cassette subfamily A member 1)
- ADH5 (alcohol dehydrogenase 5 (class III), chi polypeptide)
- AKT1 (AKT serine/threonine kinase 1)
- ALOX5AP (arachidonate 5-lipoxygenase activating protein)
- AMDHD2 (amidohydrolase domain containing 2)
- ANKRD12 (ankyrin repeat domain 12)
- APOE (apolipoprotein E)
- APPBP2 (amyloid beta precursor protein binding protein 2)
- ARID5B (AT-rich interaction domain 5B)
- ASIC2 (acid sensing ion channel subunit 2)
- B3GALT1 (beta-1,3-galactosyltransferase 1)
- BAG4 (BAG cochaperone 4)
- BNC2 (basonuclin zinc finger protein 2)
- C11orf71 (chromosome 11 open reading frame 71)
- CANT1 (calcium activated nucleotidase 1)
- CAPRIN1 (cell cycle associated protein 1)
- CASKIN2 (CASK interacting protein 2)
- CCDC59 (coiled-coil domain containing 59)
- CD81 (CD81 molecule)
- CD93 (CD93 molecule)
- CDKN2D (cyclin dependent kinase inhibitor 2D)
- CEP97 (centrosomal protein 97)
- CERS4 (ceramide synthase 4)
- CFAP68 (cilia and flagella associated protein 68)
- CLN3 (CLN3 lysosomal/endosomal transmembrane protein, battenin)
- CLU (clusterin)
- COPZ1 (coat protein complex I subunit zeta 1)
- COPZ2 (coat protein complex I subunit zeta 2)
- CREB1 (cAMP responsive element binding protein 1)
- CREM (cAMP responsive element modulator)
- CST8 (cystatin 8)
- CXCR1 (C-X-C motif chemokine receptor 1)
- CYP4F11 (cytochrome P450 family 4 subfamily F member 11)
- EHD3 (EH domain containing 3)
- EN2 (engrailed homeobox 2)
- ENSA (endosulfine alpha)
- EP300 (EP300 lysine acetyltransferase)
- ERGIC3 (ERGIC and golgi 3)
- FBXO9 (F-box protein 9)
- FDFT1 (farnesyl-diphosphate farnesyltransferase 1)
- FERMT2 (FERM domain containing kindlin 2)
- GATA3 (GATA binding protein 3)
- GUF1 (GTP binding elongation factor GUF1)
- HMGXB4 (HMG-box containing 4)
- HOMER2 (homer scaffold protein 2)
- IQGAP1 (IQ motif containing GTPase activating protein 1)
- ITGAV (integrin subunit alpha V)
- ITGB5 (integrin subunit beta 5)
- LOXL1 (lysyl oxidase like 1)
- MIA2 (MIA SH3 domain ER export factor 2)
- MOG (myelin oligodendrocyte glycoprotein)
- MYLK (myosin light chain kinase)
- NPRL2 (NPR2 like, GATOR1 complex subunit)
- P2RY13 (purinergic receptor P2Y13)
- P2RY2 (purinergic receptor P2Y2)
- PKIG (cAMP-dependent protein kinase inhibitor gamma)
- PKP3 (plakophilin 3)
- POLD4 (DNA polymerase delta 4, accessory subunit)
- PPARG (peroxisome proliferator activated receptor gamma)
- PRCP (prolylcarboxypeptidase)
- PWP1 (PWP1 homolog, endonuclein)
- RBCK1 (RANBP2-type and C3HC4-type zinc finger containing 1)
- RBM15B (RNA binding motif protein 15B)
- SKIC2 (SKI2 subunit of superkiller complex)
- SPACA9 (sperm acrosome associated 9)
- SPAG7 (sperm associated antigen 7)
- STAU1 (staufen double-stranded RNA binding protein 1)
- STX1A (syntaxin 1A)
- SYNGR3 (synaptogyrin 3)
- TDRD3 (tudor domain containing 3)
- TMEM97 (transmembrane protein 97)
- TRIM13 (tripartite motif containing 13)
- ZWILCH (zwilch kinetochore protein)
- ZWINT (ZW10 interacting kinetochore protein)
- ZXDB (zinc finger X-linked duplicated B)
- ZXDC (ZXD family zinc finger C)

Down-regulated or lower (25):
ADGRE3, AJAP1, BCAR3, BTN3A1, CD84, CEP135, CIAO3, DAXX, DKC1, DUSP4, FERMT2, GNA11, IFNA2, ITGB5, KAT7, P4HA2, PRY, ZNF821, ZNF83, ZNF84, ZRSR2, ZSCAN12, ZSCAN16, ZYX, ZZEF1
